Organism: Homo sapiens
Source: Enrichr library Sciplex Drug Perturbation Signatures 2025
Set type: genes differentially expressed after treatment with a drug or compound
Resource: https://jaspar.elixir.no/

Up-regulated or higher (500):
ABCC2, ABHD18, ABHD2, ABI2, ABTB3, ACACA, ACLY, ACOD1, ACSL3, ACTN4, ADAM9, ADGRV1, ADPGK, AFF4, AFG2A, AGK, AK1, AKR1B1, AKR1B10, AKR1C3, ALDH3A1, ANAPC5, ANKLE2, ANLN, ANP32A,
ANXA1, ANXA2, ANXA4, AP1S3, APLP1, ARFGEF2, ARHGAP18, ARID4B, ARL8B, ARPC3, ARSL, ASAP1, ASCC1, ASCC2, ASPH, ASTN2, ATAD5, ATP1A4, ATP2B1, ATP5MC3, ATP6V1A, ATP7A, AURKA, AUTS2, BANP,
BARD1, BBX, BCAS3, BICD1, BLVRB, BMAL2, BMPR1B, BRCA1, BRCC3, BRIP1, BSG, BTBD7, BTN3A3, C1QBP, CALM3, CAMK1D, CAMKMT, CAMSAP2, CAND1, CANT1, CAP1, CAPN2, CBX5, CCDC6, CCNI,
CCZ1B, CD81, CDC42, CDC42EP4, CDCA4, CDK5RAP2, CENPA, CENPB, CENPK, CENPP, CEP350, CEP78, CEP89, CHCHD2, CHCHD3, CLASP2, CLEC16A, CLINT1, CLOCK, CMIP, CMTM4, CNKSR3, CNNM1, CNOT6, CNTLN,
COX4I1, CPPED1, CSNK2A2, CTNNA1, CUL2, CYB5B, CYP24A1, CYRIB, DCAF7, DCBLD2, DCLK2, DDB1, DDX23, DDX46, DDX50, DDX56, DESI2, DGKD, DHDDS, DHX15, DHX36, DIAPH1, DIAPH3, DLGAP5, DNM1,
DOCK10, DST, DTX2, DYNC1H1, ECD, EEF2K, EGFR, EIF1, EIF3B, EIF3D, EIF4G1, EIPR1, ELOF1, ELOVL6, ENO1, EP400, EPS15L1, ERC2, ESYT2, ETFA, EXT1, EYA4, FADS2, FAF1, FAM193A,
FBH1, FBXO36, FKBP3, FLNA, FLNB, FMNL2, FOXJ3, FRK, FTO, GABRB3, GALNT18, GAPDH, GCNT3, GMCL1, GNAQ, GNB1, GNB2, GNPDA1, GOSR1, GPX2, GSR, GSTCD, GTF3C1, GTSE1, H3-3B,
HACD3, HAT1, HDAC2, HECTD1, HERC1, HIPK2, HJURP, HMOX1, HNRNPD, HNRNPM, HPRT1, HS2ST1, HSF1, HSP90AA1, HSP90AB1, HSPB1, HSPG2, ICE2, IGF2BP1, IGSF1, INHBB, INPP4A, ITFG1, ITPA, ITSN1,
JAK1, JPT1, KANK1, KDM2A, KDM6A, KIDINS220, KIF14, KIF18A, KIF18B, KIF20B, KIF2A, KIF5B, KIRREL3, KMT2C, KPNA2, KRT18, KRT8, KTN1, KYAT1, L2HGDH, LANCL1, LARP1, LARS2, LCLAT1, LDHB,
LETMD1, LITAF, LIX1L, LPIN1, LRBA, LRCH3, LRIG1, LRRC41, LRRFIP2, MACF1, MAGT1, MAML2, MAP2K5, MAP3K20, MAP3K3, MAP4, MAPK6, MARK3, MBD4, MBD5, MBNL1, MBOAT2, MCFD2, MEGF8, MGST1,
MKI67, MMP24OS, MMS19, MMS22L, MORC4, MRPL30, MRPS34, MTDH, MTX2, MYO19, MYO1B, NAA15, NAA25, NACA, NAMPT, NCAPD2, NCAPG2, NCOA7, NDC1, NDFIP1, NDUFS1, NDUFS4, NEBL, NETO2, NFE2L1,
NHS, NIPBL, NOL10, NOP56, NPLOC4, NR2C2, NR3C1, NR6A1, NRCAM, NSRP1, NT5DC1, NUCKS1, NUMB, NUP153, NUSAP1, OAZ1, OLA1, OSBPL9, OXA1L, PA2G4, PACS1, PAFAH1B1, PALB2, PALLD, PAPOLA,
PARD3, PARP4, PBRM1, PCLAF, PCM1, PCYOX1, PDCD6IP, PDPK1, PDZD8, PFN1, PIGN, PKM, PLEC, PLEKHA8, PLS3, PMEPA1, PMM2, POLA2, POLH, POLK, POLR1A, POTEF, PPP2R2A, PRICKLE2, PRKDC,
PRMT1, PRR11, PRRC2C, PTBP1, PTCD3, PTDSS2, PTGES2, PTMA, PTMS, PTPRS, PUM3, PYGB, QKI, QRICH1, RAB11FIP1, RAB3GAP1, RAB3GAP2, RABEPK, RABL6, RASAL2, RBBP4, RBBP6, RBBP7, RBM3, RBM47,
RFX2, RHOA, RHOT1, RMND1, ROCK2, RPAP2, RPL15, RPL27A, RPL32, RPL38, RPL39, RPL5, RPRD1A, RPS20, RPS27A, RPS29, RPS4X, RSPO3, RSRC1, S100A4, S100A6, SACK1H, SEC23IP, SEC63, SENP5,
SEPTIN9, SERPINE1, SHQ1, SIK3, SIPA1L1, SIRT7, SKAP2, SLC12A2, SLC15A4, SLC25A3, SLC31A1, SLC35B4, SLC35D4, SLC35F6, SLC45A4, SLCO3A1, SLF2, SMARCA4, SMC4, SMG1, SMG5, SMIM44, SOCS6, SPAG9, SPATS2,
SPATS2L, SPG7, SPOP, SPTAN1, SPTBN1, SRPK2, STAT6, STIP1, STK32B, STK39, STRBP, SUMO2, SUPT5H, SYT1, TAF15, TASOR2, TASP1, TAX1BP1, TCERG1, TCF12, TEAD1, THRAP3, TIMELESS, TK1, TKT,
TLK2, TM9SF3, TMED3, TMEM44, TNFAIP8, TNKS, TNPO2, TNS3, TOM1L2, TOP1, TOP2A, TOP2B, TOP3A, TOR1AIP2, TPCN1, TPI1, TPM3, TPT1, TPX2, TRAM2, TRAP1, TRIM28, TSPAN15, TSR1, TTC19,
TTC21B, TTF1, TTLL10, TUBA1B, TUBA1C, TUBB, TWIST2, TXNRD1, UBB, UBE2D2, UBE2E3, UBE2G2, UBE2H, UBE2O, UBL4A, UBR4, UGDH, UHMK1, UHRF2, UNC45A, USP1, USP34, VDAC1, VGLL4, VIM,
VPS45, VPS72, VRK2, VWA8, WDR11, WDR70, WTIP, XPO1, XRCC5, YLPM1, YWHAB, YWHAE, YWHAG, ZC3H3, ZC3H7A, ZDHHC5, ZFAND5, ZFP64, ZFR, ZKSCAN1, ZMIZ1, ZNF124, ZNF280D, ZNF281, ZNF81

Down-regulated or lower (500):
AAK1, ABCC1, ABCC3, ABCG1, ABHD17C, ABL2, ACTR2, ADAMTS10, AFF1, AGO2, AGR2, AKAP12, AKAP13, AKR1C2, AKT3, AMBRA1, ANAPC11, ANK3, ANKRD17, ANO5, APP, APPBP2, AQR, ARB2A, ARHGAP26,
ARHGAP5, ARHGDIA, ARHGEF28, ARL4C, ARMH3, ASH1L, ATP11A, ATP11B, ATP2A2, ATP5F1C, ATP8B1, ATRN, ATXN1, ATXN3, AVPI1, B4GALT1, BABAM2, BAIAP2L1, BCL2L1, BICRAL, BID, BIRC6, BRAF, BRD3, BRD4,
BTRC, C1GALT1, C5, CA12, CABIN1, CACNA1D, CACNA2D1, CALD1, CANX, CAPN7, CCDC12, CCDC138, CCDC57, CCND1, CCSER2, CCT5, CD55, CDC42SE2, CDC73, CDK17, CEMIP2, CEP170, CHD9, CLIP4, CLSTN1,
CLU, CNTNAP3, CNTNAP3B, COA1, COG5, COPA, COX5A, CP, CRACD, CRIM1, CTNND1, CTSA, CTSB, CUEDC1, CUX1, CYB5R3, DAPK1, DENND1A, DENND4C, DHRS3, DHX32, DIAPH2, DIP2B, DNAAF9, DNAJC1,
DNAJC11, DNAJC22, DNMT3A, DPH6, DSG2, DYNC2I1, DZIP1, EAPP, EFNA5, EGR1, EIF2AK1, EIF3M, EIF4G2, ENOSF1, EPS8, ERBIN, ERC1, ERCC1, ERGIC3, ERRFI1, EVA1C, EXOC6, EXT2, EYA3, FA2H,
FAM168A, FAM193B, FAM222B, FANCC, FBXL17, FBXL2, FBXL20, FBXO11, FBXW7, FCGBP, FGB, FGG, FHIT, FILIP1, FLVCR1, FN1, FNBP4, FNDC3A, FOSL1, FRMD3, FRYL, FUT8, FXYD6-FXYD2, FYB1, GALNT1,
GALNT15, GANAB, GAREM1, GATAD2B, GLB1, GOLGB1, GOLM1, GPATCH8, GPC6, GPCPD1, GPRC5A, GRAMD1A, GSK3B, GTF2H1, GTF3C2, GULP1, HEATR5A, HIBCH, HIF1A, HIP1, HIPK3, HNRNPC, HNRNPL, HNRNPR, HSPD1,
IARS1, IDH1, IFT81, IGF1R, IGFBP3, IGFBP4, IL13RA1, INF2, INPP4B, INTS10, INVS, IPO7, IRS2, IST1, ITGA3, ITGB1, ITGB5, JMJD1C, KCNT2, KDM5B, KIF13A, KLF12, KLF5, KLHDC2, KLHL8,
KNTC1, KRT81, KYNU, LAMA5, LAMC1, LGR4, LIMD1, LIMS1, LINGO2, LOC102724023, LOC112694756, LPGAT1, LRMDA, LRP12, LRRC23, LRRC58, LSM14A, LTBP1, LTBR, LUC7L3, MACROD2, MAML3, MAP3K5, MAP7, MAPK10,
MAVS, MCU, MDM2, MECP2, MED13, MED13L, MEGF9, MEIS3, MGST3, MICU1, MKLN1, MLPH, MON2, MPZ, MRPL13, MRPL19, MSH3, MSI2, MSN, MTHFD1L, MTUS1, MUC5AC, MUC5B, MYO15B, MYO1E,
MYOF, N4BP2L2, NAGLU, NBEAL1, NBR1, NCAPG, NCOA2, NCOA3, NDUFAF6, NDUFB7, NECTIN2, NEDD4, NF1, NFAT5, NLN, NR1D2, NR4A2, NRF1, NT5C2, NTN4, NUDCD3, NUP93, OPA3, OPHN1, P4HA3,
PABPC1, PAIP2, PAN3, PAPPA, PARD3B, PATJ, PAWR, PBX1, PCCA, PCDH9, PCDHB16, PCED1B, PDCD11, PDE10A, PDE3A, PDE4D, PDE8A, PDIA5, PDK4, PHACTR2, PHIP, PHLPP1, PHYKPL, PIAS1, PIK3C2A,
PIR, PKN1, PLA2G4A, PLA2R1, PLEKHA5, PLEKHA7, PLPP1, PLXNA2, PM20D1, POC1B, POLDIP3, POM121C, PON2, PPA2, PPARG, PPFIA1, PPP2R3C, PRKCA, PRKCE, PRKCSH, PRPF40A, PRSS23, PSD3, PSEN1, PSME4,
PTGR1, PTP4A1, PTPN11, PTPN2, PTPRF, PUS7, RAB10, RAB11FIP3, RAD51B, RALGAPA2, RALY, RAP1GAP2, RARS1, RBBP8, RBFOX3, RBM15, RBM20, RBM41, RBPMS, REEP3, RERE, RHEB, RHOC, RHPN2, RICTOR,
RIOK3, RMND5A, RNF115, RNF13, RNF145, RNF19A, RNF213, RNF38, ROBO1, RPH3AL, RPL23, RPL26, RPL27, RPL30, RPN2, RPS11, RPS18, RPS19, RPS21, RPS6KB1, RPS8, RPS9, RPSA, RRBP1, RSL1D1,
RTN4, RUSF1, SAFB2, SAMD8, SBF2, SCAF1, SCAF11, SCN9A, SDC4, SERINC3, SESTD1, SETDB1, SF3B1, SF3B3, SGCD, SH3D19, SH3PXD2A, SHANK2, SHLD2, SHTN1, SIN3A, SINHCAF, SLC1A5, SLC22A3, SLC23A1,
SLC25A43, SLC2A3, SLC38A1, SLC39A11, SLC9A8, SLTM, SLX4IP, SMAD2, SMC1A, SMG6, SMOC1, SNRPD2, SOS2, SPG11, SPNS1, SPPL2A, SPTLC2, SQSTM1, SRC, SREBF1, SRGAP1, SRSF4, SSR1, ST3GAL2, ST6GAL2,
STAG2, STAT3, STK24, STT3B, SYNGR2, TAGLN2, TAOK3, TARBP1, TBC1D8, TBK1, TCF25, TCP1, TCP11L1, TGOLN2, THOC2, THSD4, THSD7A, TIGAR, TJP1, TLE1, TM4SF1, TM4SF20, TM7SF3, TMOD3, TMSB4X,
TMTC2, TNFSF15, TNPO1, TNRC18, TNRC6A, TNRC6B, TP63, TRA2A, TRIM66, TRIO, TTC3, UBA52, UBA6, UBAP1, UBAP2, UBASH3B, UBE2G1, UBE2K, UBXN4, USP32, USP36, USP53, VCAN, VCL, VDAC2,
VMP1, VPS13B, VPS13C, VPS35L, VPS54, WDR59, WDR73, WDR82, WSB1, WWOX, WWTR1, XIAP, YBX3, YWHAQ, ZBTB20, ZBTB38, ZDHHC21, ZER1, ZHX2, ZNF254, ZNF407, ZNF562, ZNRF1, ZRANB2, ZSWIM5

Set: A549 SRT1720 HCL 1ΜM 24H
